Organism: Homo sapiens
Source: CM4AI KOLF21J CRISPRi Gene Perturbation Atlas, Harmonizome

Up-regulated genes (271):
A3GALT2, ABHD15, ACR, ACSM4, ADAM21, ADAP1, ADGRF1, AGFG1, ALPG, ANGPTL5, ANKRD20A1, APOC2, APOL4, ARL13A, ATP2B3, ATP6V1F, AVPR1A, BCL2L15, BNIP2, BOD1, BSND, BTBD16, C11orf91, C1orf167, C22orf31,
C2orf72, C4orf51, C9orf78, CAMSAP3, CAPNS1, CARS1, CCDC181, CCDC77, CCDC86, CCNO, CCR3, CD226, CD3G, CELA1, CELF3, CFAP161, CHAMP1, CHAT, CHODL, CHPF2, CHRNA10, CHRND, CHST15, CIDEA, CIMAP1B,
CLTRN, CPT1C, CRACD, CRH, CRHBP, CRTAM, CRX, CXCL16, CYP7A1, DCAF16, DEFB135, DHH, DLX4, DMRTC1B, DNAAF1, DPY19L3, DTYMK, EGR2, ELOA2, EMCN, ENC1, EOMES, EPB41L5, EPGN, EPHB3,
EPX, EXOC1L, F7, FAM177B, FAM180A, FBXO40, FBXO47, FGF7, FLACC1, FOXD1, FREM3, FRG2C, GALK1, GALNT14, GALNT5, GBA3, GLUD2, GLYCTK, GNAT3, GOLGA8M, GOLGA8T, GPR108, GPR176, GPR62, GPRC6A,
GRIN2D, GSDMC, GSTT4, H2AP, HBZ, HGFAC, ID2, IFNE, IFNK, IL1R2, IL21R, IL25, IL40, IMPG1, INCA1, IQGAP2, IQSEC1, ITGAD, ITGB7, ITPR3, IZUMO4, JADE3, KCNJ15, KIAA1328, KIF20B,
KLHDC8A, KRTAP4-1, L1TD1, LAMB3, LAMP3, LBHD2, LBX2, LCN1, LEP, LILRB4, LIPH, LRRC31, LRRC52, LRRD1, LRRIQ1, LRRTM4, LVRN, LYSET, MAEL, MAGEB1, MAGEC3, MAJIN, MAP2K6, MATR3, MCHR1,
MPP4, MYCBP, MYOM2, MZT1, NFIX, NOD2, NPY2R, NRGN, NSG2, NUPR1, OLFML1, OR10AG1, OR13H1, OR52E5, OR56B1, OR5A2, P2RX1, PARVG, PASD1, PAX3, PAX6, PCDHB11, PCDHGA3, PCMT1, PDE2A,
PEAK3, PENK, PGAM4, PHOSPHO1, PIGK, PIGZ, PIWIL3, PLA2G10, PLA2G4D, PLCD4, PNLIPRP3, PON1, POPDC2, POU4F1, PPP2R2B, PRICKLE4, PRSS55, PSG8, PTPN20, PXDC1, RAB41, RABEP1, RASAL3, RFPL3, RGL4,
RHEBL1, RIPPLY2, RNF227, RNF31, RTN1, SARS1, SBK2, SCNN1G, SELE, SKAP2, SLC17A8, SLC22A13, SLC22A24, SLC25A34, SLC5A9, SLC6A13, SLC7A9, SMC1A, SMIM26, SMIM5, SPATA31H1, SPATC1, SPDEF, SSTR5, ST6GALNAC1,
STX11, TAF8, TAS2R38, TDRD12, TECTB, TEX52, THRAP3, TICRR, TIPRL, TLR1, TLR6, TLR8, TMEM212, TMEM225B, TMEM81, TMIGD1, TMOD2, TMPRSS4, TNFSF14, TNFSF4, TNFSF9, TP53AIP1, TPBGL, TPSD1, TREML2,
TRIM60, TSPAN32, TTF2, UBE4B, UGT2B15, UQCRC1, URAD, USP15, VCX, VCX3B, VSIR, VWA3A, WDR25, YBEY, ZBTB40, ZBTB44, ZFP69B, ZNF124, ZNF600, ZNF804A, ZNF835

Silenced gene: FTSJ1
